# BRD-A19500257_geldanamycin_MCF10A_24_h_3.33_um

Organism: Homo sapiens
Source: Harmonizome dataset LINCS L1000 CMAP Signatures of Differentially Expressed Genes for Small Molecules
Set type: small molecule perturbation
Association: gene-small molecule associations by differential expression of gene following small molecule perturbation
Measurement: gene expression by L1000 assay

Increased expression (278):
TUBA1A, TOX3, CAP2, SELENBP1, LTBP3, CXCL14, ATRX, 1060P11.3, AKR1C2, COL1A2, TFPI2, KCNJ2, IDS, RGS1, SULT1A1, KDM5B, TENT5A, PEG10, IFI27, DCN, RETREG1, VNN1, TPD52L1, TGFBR3, PLIN1,
S100A4, ADAMTS5, IDO1, NCOA2, ORAI3, LDOC1, VTCN1, CFB, SULF1, SERPINF1, RNASE6, TFPI, C1QB, SOD2, SYNPO, GPRC5B, MYH11, ASS1, ACSF2, SLC38A2, SEMA3C, CA12, HSPA2, GLUL, H2BC5,
RGS5, ZSCAN18, APOD, NUPR1, CALCOCO1, CLU, HOXB2, COL3A1, PAMR1, CREBL2, EFNA1, ID4, ME1, CST3, TFAP2A, NDRG1, RPS4Y1, NAV2, MYO5C, CD58, CGA, A2M, CXCL9, GABARAPL1, CFH,
BASP1, MARCHF6, ERBB4, GSE1, KRT8, RASGRP1, SLC16A4, RARRES1, DNAJB2, GPX2, DSP, DHRS3, OXTR, UCP2, CLEC3B, TSKU, CCPG1, KIF2C, STC1, AGR2, TSC22D3, PROM1, LMBRD1, MXRA5, GSTM3,
PLVAP, LCN2, LGALS3BP, LRRC1, CRYAB, H2BC12, C1orf54, SERINC1, EFHC1, CBLB, PLPP3, PINK1, CFD, PLCB1, PRSS23, TMEM59, PTN, TRAM1, AKAP9, FAXDC2, ADIRF, F13A1, GOLGB1, BNIP3L, TRIM29,
LAMP2, SPINT1, TCIM, XIST, QPCT, PNRC1, LTBP1, PBX1, FAM117A, BAZ2B, COL2A1, TNXB, GSN, NUCB2, OSBPL9, COL4A5, ADAMDEC1, TMEM45A, NFE2L1, KRT19, DDR1, PLAGL1, CEBPA, PLAAT3, SQSTM1,
CLIC5, FBLN2, MAF, ATP9A, EPHX1, LOC100272216, CCNG1, KRT18, TXNIP, PSAP, ULK1, TMEM135, HLA-E, WDTC1, AKR1C1, SLC2A3, ATP5MC2, ISYNA1, HEY1, NIBAN1, EAPP, SELENOP, HOXA5, CPA3, IGFBP3,
CDKN1A, GPNMB, FOXO4, PDGFD, PTGS1, CYFIP2, RAB5B, SGCE, FADS1, ASPN, IGFBP5, NR3C1, S100P, SCD, GATA3, PDIA3, ADIPOQ, QPRT, TRPS1, LITAF, SYNE3, PIK3IP1, HLA-DQA1, RND3, GPX3,
ROBO1, RCN1, ACKR3, SYNM, CPE, SULT1A2, ZNF91, SLC67A1, ARL6IP5, ABHD4, DAB2, SYNE2, PIK3R3, SPATA20, H1-2, BSG, DST, CTSA, ADH1B, LGR4, YPEL5, P4HTM, CD59, JUP, PDCD4,
MAGEA3, MATN2, CCN5, BCAS3, TMT1A, DLG5, AHNAK, IL2RB, PERP, DEFB1, NEBL, RNASE1, VWA5A, PLXNB2, DKK3, SLC25A14, SKAP2, TLE2, FBLN1, ATP6AP1, MFAP5, FXR1, IFITM1, PBXIP1, GPX4,
KLHL24, AQP1, LXN, WIPI1, TRIM22, HBB, HSP90B1, OPTN, DAG1, VAV3, ST6GALNAC2, ERBB3, CYB5R1, MAGEA6, TPSAB1, RPS27L, CITED2, FCGBP, HBP1, CCNG2, SARAF, SCPEP1, CXCL12, EPAS1, COL21A1,
HSPB8, H2AC6, IRF9

Decreased expression (187):
SNAI2, MYC, LMNB1, SUV39H1, CEP55, EMX2, PLAUR, BOP1, UAP1, GINS1, TIPIN, ELK3, SPP1, CD24, PPAT, AURKB, TFF3, PDSS1, ABCE1, KIF14, KLK10, CCNA2, CDC6, TUBB6, PSPH,
RRM2, EIF4EBP1, RFC3, CDCA4, THBS1, VSNL1, ODC1, DBF4, EIF2S1, TNC, SACS, ITGA6, BYSL, PUM3, COTL1, PRKCA, CCNF, TIMM13, TRIP13, MCM5, SEH1L, INHBA, PAK1IP1, DDX21, UPP1,
DNAJC9, DKC1, PNP, KIF20A, MALL, FANCG, CDK4, CD44, FABP5, PSMG1, RMI1, RXYLT1, STEAP1, TSR1, PFAS, ZWINT, CXCL8, DUSP4, TUBA4A, MICAL2, SRM, CYP27B1, POLR1G, PPIF, TOP2A,
PRPF4, FEN1, ABCF2, GRPEL1, VRK1, DPH2, PRPS2, S100A2, RIOX2, POP5, EMP1, PRPS1, TACC3, RANBP1, MCM3, ANP32E, NOP16, EGR1, SERPINA1, NOP56, ADRB2, HMGA2, EREG, CDC25A, CCND1,
SFTPB, EXOSC2, CENPU, RRP1B, SLC25A32, PHLDA2, SERPINE2, FOXM1, FOSL1, POLE2, SERPINE1, NAE1, POLR3G, CDC20, PHLDA1, BAZ1A, SCGB1D2, SRI, LRRC59, NPM3, MAP4K4, DUSP6, NET1, TIPARP, DTL,
RRS1, ACTN1, F3, SLC25A15, LYN, MAK16, MRTO4, MCM10, MCM4, GINS2, FAM216A, NOLC1, STOML2, WDR43, DUSP7, EXO1, COL4A2, UBE2S, PGC, SIGMAR1, KRT6B, EZH2, MCL1, COL10A1, CCN1,
CYCS, ARHGDIB, PUS7, HNRNPAB, LSM7, LBR, NAMPT, MCM7, SRSF7, IFRD2, NAV3, GART, TMEM158, JPT1, PAICS, ANXA3, SPDL1, ECI2, NOC3L, MELK, SFTPA2, UCHL5, ZNF22, NRG1, EMG1,
ZBTB18, CSE1L, GAL, NME1, MCM6, MYBL2, PCNA, RFC2, PARP2, LEF1, EIF5A, LMNB2
